Organism: Homo sapiens
Source: BioGRID ORCS
Library: Extended Knockout Library (EKO) (CRISPRn, knockout, Cas9)
Format: Pool, positive and negative selection
Genes scored: 18752
Analysis: RANKS
Hit criterion: Score.3 (FDR) < 0.05
Study: Sohail M (2021), PMID 34316707

Hits (5):
- CLK3 (CDC like kinase 3): RANKS score -5.45
- TCF4 (transcription factor 4): RANKS score -3.27
- KIF18A (kinesin family member 18A): RANKS score -3.01
- ZFY (zinc finger protein Y-linked): RANKS score -2.92
- FAM228A (family with sequence similarity 228 member A): RANKS score 3.28

Screen: Increased/decreased drug resistance in NALM-6, TG003 20.0 µM
Hit genes with a negative RANKS score show increased sensitivity to TG003 upon KO|Hit genes with a positive RANKS score show increased resistance toTG003 upon KO
Cells: NALM-6 (Pre-B Acute Lymphoblastic Leukemia Cell Line)
Setup: Drug Exposure, 8 Days, TG003 20.0 µM
Phenotype: response to chemicals
